Organism: Homo sapiens
Source: Harmonizome dataset LINCS L1000 CMAP CRISPR Knockout Consensus Signatures
Set type: gene perturbation
Association: gene-gene associations by differential expression of gene A following perturbation of gene B
Measurement: gene expression by L1000 assay

Increased expression (250):
DLK1, HOPX, FBXO11, CDC20, S100A11, TIMM17B, KYNU, SLPI, APOD, MYBPC1, CRISP3, CLDN10, PEG3, GPX3, ACTA1, AQP3, SCGB2A2, GREB1, S100P, CAPN3, TTN, KCNJ16, RALB, KRT7, CRYAB,
WT1, SNAP25, CLIC3, TNNC1, COL4A3, TESC, CYBA, ZNF185, ATP8B1, AZGP1, NEBL, CALML5, PPP1R14B, KLHL41, WASHC4, PIP, STATH, EPCAM, SLC27A2, NCALD, SCGB2A1, NKX2-2, MUC5B, VPREB1, HS2ST1,
MGP, SLC24A3, KRT23, SLC2A3, VLDLR, ATP6V1D, OPN3, KLRC3, VEGFA, ACSL1, INAVA, TSPO, ACTA2, CLEC11A, HSPB8, XYLT1, MYL2, TCTA, CHI3L1, CKM, JAK1, PTPRN2, SCGB1D2, HAL, NFATC3,
TACC2, PERP, PDLIM5, GAS1, NPIPB3, ARHGAP6, LGR4, MAP7, LTF, MSMB, KLK11, ZIC1, PCSK1N, COCH, IDI1, LPCAT1, C3, CYP24A1, PHLDA1, CCDC88A, CHRDL1, DHRS2, RHCG, PDGFC, COBL,
SIK1, SGCG, TACSTD2, ATP2A2, ITM2A, FLNA, CELSR2, KRT15, PPM1H, ADGRG2, ZC3HAV1, IPO7, ALDH3A1, MYL1, NOTCH2NLA, SLCO4C1, GUCY2C, NELL1, MB, YBX3, DES, MYH2, CCDC86, MLPH, FABP7,
KANK1, FGG, STUB1, SPP1, TSPAN12, ZMIZ1, SCEL, SERPINA1, BBOX1, FOLR1, ABHD2, NME4, DTNA, HACD2, UBE2L6, CHGB, WWC1, SLC47A1, IFI44L, PDZK1, TPM3, AFP, SOBP, PLLP, BRINP3,
BCAT1, IGLL1, RGS1, THBS4, ENPEP, PLAAT1, RPRD2, RRAGD, EPN2, TENT5A, TBC1D8, CYP26B1, IL17RB, GLDC, MGLL, SLN, CARHSP1, IER5, TGFBR3, CSRP3, SLC6A14, ANXA1, IFITM2, PRTN3, MARCO,
HSPA1A, DMD, PODXL, KRT8, RBM47, PHYH, KRT14, PIEZO1, ST8SIA1, IRS2, VSIG4, COG7, ZNF160, CCND2, SFTPD, PDZD2, CRCT1, KLRK1, PRR11, CA10, PLIN2, KRT18, SMARCA1, ECM1, GRB14,
PTK2B, IGFBP4, JAKMIP2, GGA2, KCNJ15, REEP5, NKG7, TUBB4B, MACF1, HTATIP2, PRKCH, TCEAL2, TNNT1, GUSBP3, TAGLN, FERMT1, LINC01278, SPR, ZNF721, MGAM, COTL1, ENO3, MRPS16, RAB25, MMP7,
ATP8B4, MUC1, OAS3, PPP1R9A, ZNF750, CAV1, HPSE, PCNA, NEFH, LAMP5, DKFZP586I1420, IFITM3, ATP8A1, RDH11, UCP2, GNLY, GOLGA8H, ASTN2, HTN3, ST3GAL6, MXRA7, IGFBP5, MVP, MYOT, SPG7

Decreased expression (250):
BMP4, SSBP2, DNAJA3, GREM1, JCHAIN, XPO7, REG1A, LGALS13, OLFM4, SPINK1, SELENBP1, PLAT, PTGS2, REG3A, GPA33, MXI1, POU2AF1, IL7R, LOX, CHAC1, CA2, SLC16A1, CHN1, ISL1, FZD6,
CD200, ENPP2, CLCA1, MMP12, ASNS, FKBP1B, ADH1C, CEMIP, TNFAIP8, ZBTB18, FAM117A, SST, FIS1, ZG16, CFB, CHST2, DAAM2, GARS1, CARMIL1, REG1B, KRT20, LOXL2, RNASE1, LTB, CCR7,
SULT1B1, SLC6A8, GLT8D2, TWIST1, ERAP1, CNOT7, GPC4, MS4A1, MMP9, IMPA1, HERPUD1, PLEKHF2, PDP1, LSM5, SINHCAF, AKR7A2, COL11A1, LPAR1, TBC1D9, HLA-DOB, TGFBI, CEACAM7, ELK3, GUCY1A1, TMT1A,
MS4A12, DUOX2, FGL2, NAT1, CHRNA3, BIRC3, GPX2, RAD23B, SPINK4, CLDND1, ADIRF, TSC22D1, MTUS1, ITGBL1, NMT2, ADH5, SRC, KRAS, PLEKHA5, TAGLN2, CTSH, PRDX2, GOLIM4, ADD3, SERPINB9,
MEP1A, THY1, NMU, PRKAR2B, EAPP, DHRS11, FGFR3, EPHX2, CD27, MUC2, SEMA4C, MT1F, CSNK1G3, LEF1, MECOM, UBE2E3, SDC2, PDK1, PBK, ACP5, RELB, HSPA13, PLBD1, ACKR3, FOXF1,
TRAF5, FKBP10, ACOT7, GTF2I, SLC26A3, DEPP1, LAPTM4B, CD40, CD36, SELL, AKR7A3, IFI30, ADAMDEC1, LGALS2, ZNF536, GUCA2A, PGGHG, XK, DYNC1I1, FBLN1, CRLF1, PEA15, RPS6KA5, SLC2A1, PCOLCE,
GCG, R3HDM4, SPON1, SI, HLA-DRA, SLC7A11, ATP2B1, CD209, CCN3, GEM, IFNGR2, COL5A1, ERBIN, HMG20A, ACTB, TMEM106B, PAK1, LAMA4, CDK6, SHC1, IL2RG, CNN3, ASH2L, MDFIC, PENK,
ZSCAN18, CHMP7, ADGRA3, CD1E, RAPGEF5, FAM171A1, SLC39A14, S100A2, TNFRSF17, LY75, HEPH, TGDS, PAN2, CD1B, TMEM176B, SARS1, GCH1, MXRA8, RSL24D1, GSDMB, SLC30A1, ZNF586, ZNF423, CTSE, TPGS2,
PDLIM4, IL7, TRMT13, NLRP2, RIPOR2, CLCA4, MRPS30, INSIG2, IL24, EDRF1, FEZ1, SPRY2, LGALS4, NR3C2, NID1, MAB21L1, SLAMF7, FBXO34, IDE, UBR7, TEX10, CD1C, STK38L, CLMN, ENO2,
BTG3, DUT, MARCHF8, VOPP1, SVEP1, FUCA1, CCNC, SLC35A3, PDCD10, C1R, PRSS3, CLEC4A, SNAI2, PBXIP1, UGT2B17, PDGFRL, ITGA8, ADORA2B, COL14A1, KCTD12, OLFML2A, TUBB2A, ZHX2, CHP2, DACH1

Set: CNTN3
contactin 3 (plasmacytoma associated).  (NCBI Entrez Gene Database, 5067)
Link: https://ncbi.nlm.nih.gov/gene/5067
